Organism: Homo sapiens
Source: Enrichr library LINCS L1000 Chem Pert
Set type: genes differentially expressed after treatment with a drug or compound
Resource: https://clue.io/

Up-regulated or higher (169):
COCH AKR1C3 CD8B ELK1 ATP6V0E1 BAX IL22RA1 NR2F6 DSG2 CUL4B LAMA3 EMG1 CLDN15 RETREG2 CAPN9 MAP3K4 IRS1 SEC22B IGFBP1 PNLIPRP2 SLC35F6 ATXN2L HAB1 ATF5 CLOCK
HLA-E CLU KIT BAP1 AKAP10 CREBL2 ACOX3 NAXD BMP10 CAT COPZ2 GK FBXO24 ACOX1 GULP1 DHRS12 HERC6 FERMT2 CRISP1 ALAS1 C1orf35 DST DNMT3L CEP68 AOC3
CCDC59 GADD45A DLK2 CPN2 ANGPTL2 ALDH7A1 SDHAF3 FBXL14 MIA2 FAM182B C11orf71 AQP4 GNAQ IKBKB APOE GALNT3 GNAI2 ARTN PIN1 ST3GAL6 CCNA1 MELK CALM1 COL18A1 DDX52
NRSN2 MPIG6B HNRNPH2 NOTCH1 DDX27 ENSA FSHB ACAT2 TRIM2 ALDH1B1 DNASE1L3 POGLUT2 ANKRA2 VWA7 ITGB3 FOXN3 CTSS ARHGAP11A GNAI3 ERBB3 P4HA2 RFPL2 HTR5A PRCP EI24
CDK10 BEST2 TJP1 CA12 HOXB9 CCDC144A CMPK1 ZNF586 CFH TEF PLS1 ABR MZF1 EPHA3 CASQ2 DDAH2 ALOXE3 GHR PPIG ATF4 PLPBP PROS1 ALOX15 BCL7C CAPZB
HMOX2 GP2 CCNA2 GABBR1 DDX42 TEDC2 AKAP1 KYAT3 STK10 APBA1 CACYBP DGKE GDF10 COPS8 CELSR3 PMPCA CEP72 ADH5 AKR1C2 GTF2H3 HSPH1 CPNE3 H2AX CD3E TAF9B
APBB2 EPOR CRH DCLK1 DMTN HLA-F-AS1 ACADL AKAP9 ARHGAP28 DNAH3 BIRC2 ETV2 COL1A1 FAM53C ADAM20 ALDOB CPNE6 COPS7B AURKB

Down-regulated or lower (81):
- ADRB3 (adrenoceptor beta 3)
- AK4 (adenylate kinase 4)
- AKR7A3 (aldo-keto reductase family 7 member A3)
- AKTIP (AKT interacting protein)
- ALX3 (ALX homeobox 3)
- ASGR1 (asialoglycoprotein receptor 1)
- ATXN1 (ataxin 1)
- BAHCC1 (BAH domain and coiled-coil containing 1)
- BCR (BCR activator of RhoGEF and GTPase)
- BEX4 (brain expressed X-linked 4)
- BLZF1 (basic leucine zipper nuclear factor 1)
- CALY (calcyon neuron specific vesicular protein)
- CAPN1 (calpain 1)
- CD6 (CD6 molecule)
- CDC42EP2 (CDC42 effector protein 2)
- CDK5RAP3 (CDK5 regulatory subunit associated protein 3)
- CDV3 (CDV3 homolog)
- CDX1 (caudal type homeobox 1)
- CEP57 (centrosomal protein 57)
- CLDN7 (claudin 7)
- CRIM1 (cysteine rich transmembrane BMP regulator 1)
- CROCC (ciliary rootlet coiled-coil, rootletin)
- CSPG5 (chondroitin sulfate proteoglycan 5)
- CTNND1 (catenin delta 1)
- CUL9 (cullin 9)
- CYP2A7P1 (cytochrome P450 family 2 subfamily A member 7 pseudogene 1)
- DAXX (death domain associated protein)
- DCAF8 (DDB1 and CUL4 associated factor 8)
- DMAC2L (distal membrane arm assembly component 2 like)
- DPP6 (dipeptidyl peptidase like 6)
- DTNA (dystrobrevin alpha)
- ELAVL1 (ELAV like RNA binding protein 1)
- EPO (erythropoietin)
- FBXO28 (F-box protein 28)
- FERMT2 (FERM domain containing kindlin 2)
- FKBP1A (FKBP prolyl isomerase 1A)
- FKBP4 (FKBP prolyl isomerase 4)
- FOXF1 (forkhead box F1)
- GAA (alpha glucosidase)
- GABRA4 (gamma-aminobutyric acid type A receptor subunit alpha4)
- GAL (galanin and GMAP prepropeptide)
- GOLPH3 (golgi phosphoprotein 3)
- GPR137 (G protein-coupled receptor 137)
- HAVCR1 (hepatitis A virus cellular receptor 1)
- HFE (homeostatic iron regulator)
- HILPDA (hypoxia inducible lipid droplet associated)
- HINT1 (histidine triad nucleotide binding protein 1)
- HLA-DRA (major histocompatibility complex, class II, DR alpha)
- HR44
- HRC (histidine rich calcium binding protein)
- HSD17B11 (hydroxysteroid 17-beta dehydrogenase 11)
- HTR3A (5-hydroxytryptamine receptor 3A)
- IFNA2 (interferon alpha 2)
- IFRD1 (interferon related developmental regulator 1)
- IL16 (interleukin 16)
- JMJD6 (jumonji domain containing 6, arginine demethylase and lysine hydroxylase)
- KCNA6 (potassium voltage-gated channel subfamily A member 6)
- MYO1F (myosin IF)
- NIPSNAP1 (nipsnap homolog 1)
- NOS3 (nitric oxide synthase 3)
- NUSAP1 (nucleolar and spindle associated protein 1)
- PPP1CA (protein phosphatase 1 catalytic subunit alpha)
- PRR15L (proline rich 15 like)
- PSMD10 (proteasome 26S subunit, non-ATPase 10)
- RAC2 (Rac family small GTPase 2)
- RFX5 (regulatory factor X5)
- RPN1 (ribophorin I)
- SH3BP5 (SH3 domain binding protein 5)
- SLC25A46 (solute carrier family 25 member 46)
- SMNDC1 (survival motor neuron domain containing 1)
- STAT5B (signal transducer and activator of transcription 5B)
- TCERG1 (transcription elongation regulator 1)
- TNPO2 (transportin 2)
- TP53BP1 (tumor protein p53 binding protein 1)
- TUBB6 (tubulin beta 6 class V)
- UBE3C (ubiquitin protein ligase E3C)
- USP14 (ubiquitin specific peptidase 14)
- VPS72 (vacuolar protein sorting 72 homolog)
- ZNF783 (zinc finger protein 783)
- ZNHIT2 (zinc finger HIT-type containing 2)
- ZNHIT6 (zinc finger HIT-type containing 6)

Gene list: CPC015 HT29 6H-scriptaid-10.0
